# BRD-K82732294_-666_A549_6.0_h_10.0_um

Organism: Homo sapiens
Source: Harmonizome dataset LINCS L1000 CMAP Signatures of Differentially Expressed Genes for Small Molecules
Set type: small molecule perturbation
Association: gene-small molecule associations by differential expression of gene following small molecule perturbation
Measurement: gene expression by L1000 assay

Increased expression (90):
- 1060P11.3
- AARS1 (alanyl-tRNA synthetase 1)
- ADRB2 (adrenoceptor beta 2)
- ANPEP (alanyl aminopeptidase, membrane)
- ANXA3 (annexin A3)
- ARG2 (arginase 2)
- ARPC1B (actin related protein 2/3 complex subunit 1B)
- ASNS (asparagine synthetase (glutamine-hydrolyzing))
- ATF3 (activating transcription factor 3)
- ATF4 (activating transcription factor 4)
- BAG3 (BAG cochaperone 3)
- BAX (BCL2 associated X, apoptosis regulator)
- CACYBP (calcyclin binding protein)
- CAPG (capping actin protein, gelsolin like)
- CBS (cystathionine beta-synthase)
- CD55 (CD55 molecule (Cromer blood group))
- CEBPG (CCAAT enhancer binding protein gamma)
- CHAC1 (ChaC glutathione specific gamma-glutamylcyclotransferase 1)
- CKS2 (CDC28 protein kinase regulatory subunit 2)
- CLIC4 (CLIC family member 4)
- CNPY3 (canopy FGF signaling regulator 3)
- CRYAB (crystallin alpha B)
- CTSZ (cathepsin Z)
- CXCL8 (C-X-C motif chemokine ligand 8)
- DDIT3 (DNA damage inducible transcript 3)
- DDIT4 (DNA damage inducible transcript 4)
- DNAJB1 (DnaJ heat shock protein family (Hsp40) member B1)
- DNAJB2 (DnaJ heat shock protein family (Hsp40) member B2)
- DUSP1 (dual specificity phosphatase 1)
- EPRS1 (glutamyl-prolyl-tRNA synthetase 1)
- FHL2 (four and a half LIM domains 2)
- FOSL1 (FOS like 1, AP-1 transcription factor subunit)
- GADD45B (growth arrest and DNA damage inducible beta)
- GARS1 (glycyl-tRNA synthetase 1)
- GULP1 (GULP PTB domain containing engulfment adaptor 1)
- H1-0 (H1.0 linker histone)
- HCAR3 (hydroxycarboxylic acid receptor 3)
- HERPUD1 (homocysteine inducible ER protein with ubiquitin like domain 1)
- HMOX1 (heme oxygenase 1)
- HSPA1A (heat shock protein family A (Hsp70) member 1A)
- HSPA5 (heat shock protein family A (Hsp70) member 5)
- HSPA6 (heat shock protein family A (Hsp70) member 6)
- HSPA8 (heat shock protein family A (Hsp70) member 8)
- HSPH1 (heat shock protein family H (Hsp110) member 1)
- INHBA (inhibin subunit beta A)
- INPP4B (inositol polyphosphate-4-phosphatase type II B)
- ISG20 (interferon stimulated exonuclease gene 20)
- JMJD6 (jumonji domain containing 6, arginine demethylase and lysine hydroxylase)
- JUN (Jun proto-oncogene, AP-1 transcription factor subunit)
- KCNJ15 (potassium inwardly rectifying channel subfamily J member 15)
- KLF6 (KLF transcription factor 6)
- LDLR (low density lipoprotein receptor)
- LONP1 (lon peptidase 1, mitochondrial)
- MAFF (MAF bZIP transcription factor F)
- MAP7 (microtubule associated protein 7)
- MARS1 (methionyl-tRNA synthetase 1)
- MBOAT7 (membrane bound acylglycerophosphatidylinositol O-acyltransferase MBOAT7)
- MT1F (metallothionein 1F)
- MT1M (metallothionein 1M)
- NAMPT (nicotinamide phosphoribosyltransferase)
- NFIL3 (nuclear factor, interleukin 3 regulated)
- NIBAN1 (niban apoptosis regulator 1)
- NNMT (nicotinamide N-methyltransferase)
- NUPR1 (nuclear protein 1, transcriptional regulator)
- P4HA2 (prolyl 4-hydroxylase subunit alpha 2)
- PCK2 (phosphoenolpyruvate carboxykinase 2, mitochondrial)
- PENK (proenkephalin)
- PHGDH (phosphoglycerate dehydrogenase)
- PMAIP1 (phorbol-12-myristate-13-acetate-induced protein 1)
- PPP1R15A (protein phosphatase 1 regulatory subunit 15A)
- PSAP (prosaposin)
- PXDN (peroxidasin)
- RCAN1 (regulator of calcineurin 1)
- RHOB (ras homolog family member B)
- SARS1 (seryl-tRNA synthetase 1)
- SCYL3 (SCY1 like pseudokinase 3)
- SERPINH1 (serpin family H member 1)
- SH3YL1 (SH3 and SYLF domain containing 1)
- SHMT2 (serine hydroxymethyltransferase 2)
- SLC2A10 (solute carrier family 2 member 10)
- SPOCK1 (SPARC (osteonectin), cwcv and kazal like domains proteoglycan 1)
- STK17B (serine/threonine kinase 17b)
- TARS1 (threonyl-tRNA synthetase 1)
- TPD52L2 (TPD52 like 2)
- TRIB3 (tribbles pseudokinase 3)
- TSC22D3 (TSC22 domain family member 3)
- TXNL4B (thioredoxin like 4B)
- XBP1 (X-box binding protein 1)
- XPOT (exportin for tRNA)
- YARS1 (tyrosyl-tRNA synthetase 1)

Decreased expression (93):
- LYZ (lysozyme)
- NCALD (neurocalcin delta)
- CCL8 (C-C motif chemokine ligand 8)
- HPGD (15-hydroxyprostaglandin dehydrogenase)
- TM4SF1 (transmembrane 4 L six family member 1)
- TKTL1 (transketolase like 1)
- PALLD (palladin, cytoskeletal associated protein)
- SPARCL1 (SPARC like 1)
- MXRA5 (matrix remodeling associated 5)
- GBP1 (guanylate binding protein 1)
- XIST (X inactive specific transcript)
- JADE2 (jade family PHD finger 2)
- USP7 (ubiquitin specific peptidase 7)
- HOPX (HOP homeobox)
- LAPTM4B (lysosomal protein transmembrane 4 beta)
- S100A8 (S100 calcium binding protein A8)
- CXCL9 (C-X-C motif chemokine ligand 9)
- RRM2 (ribonucleotide reductase regulatory subunit M2)
- GNAS (GNAS complex locus)
- KPNA2 (karyopherin subunit alpha 2)
- GPX2 (glutathione peroxidase 2)
- LGALS3BP (galectin 3 binding protein)
- LGALS3 (galectin 3)
- TGM2 (transglutaminase 2)
- LRRC17 (leucine rich repeat containing 17)
- TFRC (transferrin receptor)
- TFAP2A (transcription factor AP-2 alpha)
- ROBO1 (roundabout guidance receptor 1)
- AKR1B10 (aldo-keto reductase family 1 member B10)
- NRN1 (neuritin 1)
- ALDH3A1 (aldehyde dehydrogenase 3 family member A1)
- PSD3 (pleckstrin and Sec7 domain containing 3)
- EGR2 (early growth response 2)
- GCLC (glutamate-cysteine ligase catalytic subunit)
- DUSP4 (dual specificity phosphatase 4)
- NETO2 (neuropilin and tolloid like 2)
- RNF167 (ring finger protein 167)
- CHI3L1 (chitinase 3 like 1)
- NOVA1 (NOVA alternative splicing regulator 1)
- CILP (cartilage intermediate layer protein)
- CXCL11 (C-X-C motif chemokine ligand 11)
- OLFM1 (olfactomedin 1)
- CFI (complement factor I)
- SLC16A1 (solute carrier family 16 member 1)
- UPK1B (uroplakin 1B)
- CCND1 (cyclin D1)
- ADGRG2 (adhesion G protein-coupled receptor G2)
- ARHGEF3 (Rho guanine nucleotide exchange factor 3)
- ESR1 (estrogen receptor 1)
- PTN (pleiotrophin)
- STAT1 (signal transducer and activator of transcription 1)
- TCF4 (transcription factor 4)
- CD44 (CD44 molecule (IN blood group))
- CXCL10 (C-X-C motif chemokine ligand 10)
- JAG1 (jagged canonical Notch ligand 1)
- ID2 (inhibitor of DNA binding 2)
- AKR1C3 (aldo-keto reductase family 1 member C3)
- DCLK1 (doublecortin like kinase 1)
- CCL4 (C-C motif chemokine ligand 4)
- ADH1B (alcohol dehydrogenase 1B (class I), beta polypeptide)
- FASTKD5 (FASTK mitochondrial RNA regulator 5)
- SUB1 (SUB1 regulator of transcription)
- C1QB (complement C1q B chain)
- IGF1 (insulin like growth factor 1)
- GPRC5B (G protein-coupled receptor class C group 5 member B)
- COL4A5 (collagen type IV alpha 5 chain)
- C3 (complement C3)
- WEE1 (WEE1 G2 checkpoint kinase)
- CLU (clusterin)
- ASPH (aspartate beta-hydroxylase)
- TIPARP (TCDD inducible poly(ADP-ribose) polymerase)
- DACH1 (dachshund family transcription factor 1)
- CDH1 (cadherin 1)
- NR2F1 (nuclear receptor subfamily 2 group F member 1)
- MARCKS (myristoylated alanine rich protein kinase C substrate)
- RAB4A (RAB4A, member RAS oncogene family)
- KIAA0485
- SERPINE2 (serpin family E member 2)
- CXCL14 (C-X-C motif chemokine ligand 14)
- COL4A6 (collagen type IV alpha 6 chain)
- BLCAP (BLCAP apoptosis inducing factor)
- GPX3 (glutathione peroxidase 3)
- CTSC (cathepsin C)
- LYPD1 (LY6/PLAUR domain containing 1)
- CCL5 (C-C motif chemokine ligand 5)
- CCL2 (C-C motif chemokine ligand 2)
- UCHL1 (ubiquitin C-terminal hydrolase L1)
- ENC1 (ectodermal-neural cortex 1)
- CP (ceruloplasmin)
- CAV1 (caveolin 1)
- SELENOP (selenoprotein P)
- RRS1 (regulator of ribosome synthesis 1)
- CD24 (CD24 molecule)
